# CRCGN017_MCF10A.WT.HP_24H:G15

Organism: Homo sapiens
Source: Harmonizome dataset Carcinogenome Chemical Perturbation Carcinogenicity Signatures
Set type: small molecule perturbation
Association: gene-small molecule perturbation associations by differential expression of gene following small molecule perturbation
Measurement: gene expression by L1000 assay

tanespimycin 1.11 um perturbation at 24 h in MCF10A.WT.HP (Carcinogenome)

Increased expression (1000):
HBA1, FOXO4, NANOS3, NUCB2, CNRIP1, CEBPA, DSG2, HBB, ABHD4, PTPN6, P4HA2, WIF1, CNPY3, PIK3R3, GOLGB1, LRP10, TM9SF3, PRCP, MTCH1, BAG6, ARID4B, AGR2, PRSS23, CTSA, SQSTM1,
TMEM59, MAN2B2, ERBB3, HMOX1, DNAJB2, S100A4, PROS1, LPGAT1, GCC2, PDXDC1, ATP6AP1, FBXW4, GATA2, CCDC92, SYF2, GABARAP, VPS11, TIMP2, SNX6, PLEKHM2, MAP7, RGL2, NCK2, VAT1, CASP7,
FAT1, TLR4, TM9SF2, OPRPN, HDAC5, ECH1, ST13, TMUB2, VPS39, SH3BP5, IGF2R, MED23, TMEM94, DHX40, SCCPDH, ORAI3, HSPA1A, SERINC1, ZNF384, ERCC3, SPSB3, INPPL1, MBTPS1, CLTC, SRP14,
CALCOCO1, MINPP1, UBQLN2, ACTMAP, PHF21A, NISCH, VPS52, ULK1, HSPB8, HMG20B, CCDC28A, EXOC3, PTOV1, UBE2Q1, TRAK2, PPT2, IST1, MARK4, UBE4B, PTGS2, ZW10, HSPA1B, GAK, PNRC1, IGFALS,
ZNF446, NADSYN1, DHRS3, NOP53, ARID5A, SMARCC2, SARAF, SLC12A7, GRN, OS9, ANKMY2, UFC1, GNL1, RANBP17, WHRN, DNAJB4, USP9X, SLC35E2B, PHIP, YPEL5, CALU, ECE1, SKIC2, CUL7, RABEP2,
ATG14, NOTCH1, CCNB2, PGAP6, CDIPT, CTSV, RGPD8, YIPF3, CASP9, CIRSR, NR3C1, MYL6B, MAGED2, ADI1, GABARAPL1, BAZ2B, SYNM, MARF1, RNF103, AGBL5, KDM5A, ABCG1, COL1A2, ATG2A, NCSTN,
ARAP1, UBXN7, USP11, STXBP2, PNPLA2, FAM110D, TBC1D3G, TSPAN13, ACAA1, GASK1B, PRAF2, LRRC41, DDB2, DAZAP2, HERC1, NBR1, PPP1R11, QPRT, PIGT, DENND2D, HSPA8, PRKCSH, DOCK1, NUMA1, ATP9A,
TCF15, TEAD3, ROPN1B, KLHDC2, DDR1, PLCD1, MXD4, SPG7, ATG2B, EIF4A2, VAV3, NOX5, POMT1, ERCC5, GNS, PUM1, ATP6V1E1, CDKN1B, AP1G1, PHF1, NPC1, CHD4, HOXA5, CTDSP2, DECR1,
KCNH2, PINK1, CCND1, ITPRID2, ABCA5, UBE2H, NLRP4, EIF2AK1, FAM114A1, EFHC1, NNT, APOD, HECTD3, COPB1, TULP4, HDLBP, SIK2, ZNF292, TCIRG1, TCF25, CDC50A, MCOLN1, LMBR1L, GRHL2, ITFG1,
ZNF286A, SAP130, COL21A1, BTN2A2, BPTF, SFTPA2, CAPN6, SATB1, KEL, ATP6V0D1, NPY1R, H3-3A, CCL14, TBC1D15, NPY5R, CYB5R3, P2RX4, COPG1, MYO5A, ARHGAP17, PRAME, WDR33, TGFBR3, SART1, HELZ,
CETP, NUP133, CXCL6, PNKP, CCNG1, NCAPD2, TUBG2, PLA2G4C, LOC128125814, PI4KA, PRPF8, GBA1, HS3ST3A1, OSBPL2, PLXNB2, WIPI2, STAT2, CSNK2B, EGFL7, GFPT1, BSDC1, ELF4, DYNLT3, SIX6, TFAP2C,
LAMP1, PHF3, AAMP, CANT1, LNX1, CD96, ITM2B, KDM5B, NUDT9, CLN3, PLOD1, VPS35L, EEIG1, AP5Z1, MMRN2, ASB8, RIOK3, NGFR, SLC2A10, ERBB2, ARID5B, JAM3, FAM193A, MBNL2, TRIP12,
CALCOCO2, UCP2, HEXA, TAX1BP1, GABRP, ADGRD2, CTSF, CLK3, RALGDS, QARS1, FDXR, RIPPLY3, GSTZ1, BECN1, KLHL21, FABP2, IGSF3, PSG5, DDX42, PBXIP1, ZKSCAN4, PSG2, EPS8, BCORL1, PPME1,
PTPRM, CLSTN3, PLPP1, MFGE8, SETD5, DNAJB1, BPNT1, FAM13B, ARMCX3, SYNE2, PXDC1, HECA, UBE2L6, TSPYL2, UFM1, LGSN, WDR83OS, MAGED1, RNF5, LMF2, SLAMF1, SLCO5A1, EMC3, RUFY1, CCS,
FIG4, DNASE2, RFX7, FBXO7, CUL4B, ATP5F1E, TCF7, ABCC5, ZNF212, TMBIM6, SMIM29, NEK7, CD7, PLXND1, LMBRD1, SF3B2, ATP6V0C, LRPAP1, ARCN1, YY1AP1, LOC105379278, LETMD1, GREB1L, HMX1, SSH3,
HEY1, SLC4A1, ARFIP2, HERC2, COL2A1, PIK3C2G, FAM117A, ANKZF1, FBLN2, CYP4F12, GLB1, RETREG3, ESYT1, TSG101, SASH1, MAGEH1, TRIM62, RAP1GAP, DOLPP1, DVL3, ITGAL, ZSWIM8, TOP2A, MAGEA10, ADAM28,
PIGG, GOLPH3L, PKIG, GDPD5, ZMYM2, DAPK2, RNF40, CD5L, RCE1, DENND4C, PDCD4, SNRNP200, DYNC1LI2, SIRT2, ATG9A, OXTR, PCBP3, YTHDC1, NUPR1, INHA, RAB17, SCPEP1, DYNLRB1, ENTPD2, PTPN7,
TMEM131, RAB1B, ADD1, TSC1, ELSPBP1, DCTN1, DDB1, PCYOX1, UBA7, NAGK, RSRP1, SPAG7, MYO6, MAN2B1, OGA, CYTH2, GPX4, SMAD3, TAAR2, TBC1D10C, TBC1D19, EIF3L, GATA3, LAMP2, PHKB,
MCOLN3, KMT2A, VCX3A, TTC28, MXD3, GSE1, PIP5K1C, APBB1, FAXDC2, NCOA1, ALX1, P3H1, DPY19L4, CEP162, ARID3A, ATG13, TSC2, COL18A1, IDH1, BBS1, PSMD4, MYLIP, HOXC11, CALCRL, BRD8,
WLS, CXXC4, SSX4B, SNAP23, EFNA1, PI4KB, MBD5, BLVRA, VEZF1, ELF5, WBP1L, BLOC1S1, IGBP1, FUZ, MUC7, FAM174B, RETREG2, RHOBTB3, HINFP, MYO7A, CLSTN1, ARMCX6, QPCT, HOXA3, TMEM127,
KANK3, VWA5A, FBRS, EXT2, ERN2, NPHS1, CACFD1, TBC1D8, TBX3, LYVE1, FAM53C, TMEM47, SCGB1A1, APH1B, UNC50, SLC44A1, RAB11FIP3, MCCC1, RING1, GFER, NFE2L1, SETD2, CTC1, GTF3C3, ENTPD7,
BNIP3L, IGSF1, NCALD, WDR59, LDB2, ACTC1, GNAI2, UPK3B, REPIN1, CLEC1A, GOLGA4, DST, CDC25B, ING4, PGPEP1, KLHL24, OSER1, MAP3K4, HBP1, PSPC1, CNPY4, PLA2G15, SLC38A12, GALNS, SLC29A3,
UBE2C, SELENOP, KIAA0232, TLX1, MSX1, PAX9, WIPI1, TCTN1, DHX32, GCC1, LRRC1, HPGDS, CSTPP1, RBM22, CRELD1, OVOL2, SLC11A2, ZNF646, CRYGD, SGCE, SEC24B, PRB4, MAP3K11, CDKN2B, SOX10,
CMTR1, MMAB, UBR7, NUCB1, UBE4A, DAB2, PEAK1, CADM1, SULT1E1, GALC, IGF1R, ARFGAP3, RAB3GAP1, MMADHC, TMEM50A, KDM6B, A2M, CSP2, SULT1A2, DCAF6, MGAT4B, INPP1, APOL1, AKR1D1, LLGL2,
PHF8, STAU1, GPR176, STX4, SRD5A2, PPFIA1, SSX2, EDC4, ZNF12, ABCB4, FARP1, CNNM2, PLEKHF1, BAD, VWF, MYOG, ZMAT3, COLGALT2, FASLG, PPFIBP2, AFTPH, HTR6, EDDM3A, IQCC, ISYNA1,
TAB2, HEXIM1, DMTN, GBP2, SETD1A, RGS3, ZDHHC7, LCMT1, HDAC1, RPL38, SUPT5H, ITGA9, GAGE1, PERP, PIWIL1, HLA-E, SRC, ZNF33B, CD99, EFEMP2, MAP1LC3C, HLA-DMA, ZNF638, NFKBIL1, PDLIM1,
INPP5K, MMP25, SPINT1, HSP90AB1, FRK, WIPF2, PLEKHS1, SMARCA1, VIPAS39, MAP3K2, SLC6A4, EYA4, GAA, RUNX3, BCOR, CBFA2T3, DDOST, SPG11, SFXN3, MNX1, DYSF, MANBA, DKK3, PROM1, TNKS2,
PRKAB1, UBXN6, LMO1, HSPB3, GRIP2, SSR4, MADD, TBC1D2B, ZAP70, NINL, AHSP, GAD1, SHC2, BAHCC1, PSG4, SIPA1, WDR26, TPBG, ZBTB10, HERPUD1, ARMH3, VPS9D1, CRISP1, TRAM2, USP47,
VPS45, HSPA6, TMEM144, PLIN2, TRPV5, FLT4, TLE3, SEMA3F, EFCAB14, CALHM2, SNW1, ACD, ELAPOR1, RCN1, CRAT, NAV2, IRS4, EPPIN, MAGEA11, TP53BP1, TERF2IP, MAP2K6, FXR1, KIF2C, HSPB7,
KIF3B, HSPH1, PTPRB, PCM1, PFKFB4, EMID1, PCBP2, ACAD10, BANP, RFNG, PIK3C2B, CYBRD1, DUSP10, HMGCL, ART4, KRT19, PPL, RAB5B, CDK18, TRIM49D2, CIB2, MYL6, GNB5, RAB3IL1, SNAPC2,
UFL1, KLHDC10, MAGEA9B, CDK11A, ITGB8, ITIH5, NR0B1, COL4A4, AP1G2, ITGB3, ABTB2, CLCN7, HOXB3, TBC1D22A, GHR, CYP27A1, EBI3, NHERF1, MKLN1, H2BC21, PARP6, PLEKHG6, HSD17B14, C6orf89, EIF1B,
CLDN5, PIK3C3, RBM5, RRAGC, MAPK8IP3, COL9A2, DOK2, OSBPL9, RASGRP3, CHST12, HPS1, IL17RA, ARHGEF17, MAN1B1, SEC24A, MYO1D, DENND5B, IL2RB, CHMP1A, ITM2C, PABPC4, EP300, CTSH, SLCO1A2, ARMCX5-GPRASP2,
DENND2A, ASPM, HOXB7, LEP, NECTIN4, MOAP1, MAP2K5, USP33, GTF3C1, DNASE1L3, BAZ2A, SLC10A1, ZNF536, HECTD4, RPLP2, SEL1L, PAK4, TMEM212, TRIOBP, ACSF2, EHD3, HGSNAT, CHGA, VPS26A, PABPC3,
CEL, ARL6IP1, TIE1, DYRK1B, ACOX3, FRYL, SNX19, LGALS8, FMR1, PBX1, SOX3, MAP3K12, KLHL25, FHL2, CASK, SERINC3, PBLD, CDK5RAP3, BTN3A2, ATP6V1A, ZFYVE16, PDK2, ERBIN, USP48, CD22,
ODAM, LIMS2, LAMA5, REPS2, POMT2, MAPRE2, MATN2, PAMR1, ADAR, ADAM7, WFDC2, HS1BP3, TACR1, SRPK3, KIR3DL3, DKKL1, HSD3B1, PPM1H, TSPY2, GAGE8, SELE, NGF, ARHGEF10L, KTN1, TSC22D1,
SLC35F5, IP6K1, TDRD1, LAPTM4A, HOXB6, SLC67A1, VASH1, SLC5A3, POLD4, GPRC5B, MBNL3, KCNJ2, CSN1S1, SLC7A10, UGT2B10, RBM10, GABARAPL2, IFNA13, COL15A1, WFS1, SEMA3G, IRF6, SLC6A3, PABPC1, UBXN1,
TP53AIP1, ZMYM3, MOCS1, EXD2, UGGT1, CTSL, MISP, CTF1, PRKACG, KIFC3, CDKN1C, HUNK, TUG1, SDCBP, PI4K2A, MVP, SLC25A38, NONO, AP2A2, OR7A5, PPM1D, AKR1C1, IL1RAPL2, COPB2, STAT6,
RHOQ, PSMB4, PLCB1, STAM, CTR9, ABCD4, CD1E, NPFFR1, GLP2R, OVGP1, ZNF362, BCAP31, TTC17, UBE2A, ZNF175, NLRX1, TTC3, PSG7, KCNN4, HIVEP2, PLA2G6, INTS3, RNF122, TGOLN2, FUT5,
KCNK10, JMJD6, REM1, TCP11L1, MAP1LC3B, ZFHX3, BMX, SLC16A4, WAPL, ADCY6, GTF2I, CYP39A1, RNASE1, KCNJ6, LOC102723713, SLC9A5, B4GALT4, LARP6, CORO7-PAM16, NYNRIN, LAMA4, CYP1A1, CREBBP, BTBD3, PACS1,
JUP, SACM1L, ST14, ALAS2, DMXL1, ABL1, SKIC3, ZNF660-ZNF197, ATP6AP2, ABI2, IKZF2, ADAMTS9, ATP2C1, PTCRA, RNASE4, VPS41, RBMY1J, BTN3A1, PREX2, RAB13, ZC3H7A, USP8, NOMO3, MICALL2, VPS13C

Decreased expression (922):
FABP5, C1QBP, MYC, CYCS, ISOC1, RUVBL1, TSEN2, RPIA, TMEM109, TRAP1, POLE2, CDC45, SLC35F2, PSMG1, EBNA1BP2, PCNA, ACOT9, RRS1, KRT14, PDSS1, PFN1, BCS1L, NXT1, MRTO4, ELOVL6,
CCDC86, FAM216A, PUS1, NOP16, NME1, TARBP1, MSN, SLC25A32, PYGL, ABCE1, PUS7, MAK16, NUP93, MRPL12, ENOPH1, RXYLT1, MYBL2, NPM3, CFAP298, TIPIN, GLRX2, NDUFAF1, ENTR1, PYCR1, MT1X,
UCHL5, TIMM9, POLR1G, MT2A, MRPL16, PCCB, CISD1, PPRC1, EEF1E1, OGFOD1, IFRD2, SIGMAR1, NT5DC2, CCND3, DPH2, PUM3, PAM16, CAB39, RIOX2, MTFR1, DUSP4, PLEKHJ1, TMEM126B, RABEPK, SRMS,
EIF2B3, WDR43, AARSD1, ADRB2, G3BP1, RPP40, MPHOSPH6, CENPX, PFAS, RPS6KA1, LSM6, DNM1, PAK1IP1, IPO4, LOC128966622, PMS1, DCK, TIMM23, RRP9, WASF3, TRMT61B, WDR12, MTPAP, PSME3, NDUFB6,
GCSH, MRPL35, FTSJ1, MRPL15, EZH2, EXOSC5, MCM10, POLR2K, BYSL, MCM3, PRMT3, TRIB3, ATP5MC1, TRAPPC3, RMI1, LSM7, NPR2, MRPL58, HAUS7, CD320, NFIL3, NLE1, GEMIN6, DCTPP1, ACOD1,
FXN, TFB2M, RSU1, CRLF3, PYDC1, GINS2, POLE3, DKC1, BOP1, HDHD5, MRPL3, SPRY4, MKKS, GAR1, EREG, TMEM147, MRPS17, MYCBP, RIOX1, CTPS1, CUTC, AK8, IER3, THUMPD2, TTC4,
PAICS, PWP2, GART, CHIC2, MRPL34, FOSL1, SPPL2A, PYCR3, PARP2, WDR3, PAFAH1B3, AURKB, MSTO1, NOP56, ZNF593, ADISSP, STOML2, MRPL39, WDR77, SLC5A6, LCMT2, CDC6, SDHAF3, NOLC1, ETV4,
WDR74, GTPBP3, SCYL3, MCM6, PRPF4, GNL3, EEF2KMT, PA2G4, DCTD, GINS1, OSGEP, PGAM4, COASY, TWNK, PRR7, MECR, ACYP1, NHP2, COA7, TRIP13, POP5, TMX2, EGR1, UTP6, TUBA4A,
INTS12, CORO2B, FEN1, PARP1, EMC6, HMOX2, PPY, NCLN, FGFBP1, SDAD1, TEFM, APOO, GPD1L, CETN3, OXLD1, MRPS2, DHODH, SURF2, PAGR1, NDC1, QTRT2, PRMT5, MCAT, TTC27, URB2,
ETV1, POGK, TIMM44, UBE2N, SNRNP40, MRPL46, EXOSC4, PRMT1, GTF2E2, ACTR5, CLPP, RRP15, EIF2S1, POLR1E, NAA15, AIMP2, PGRMC1, DSCC1, CLN6, MCL1, SRSF2, PALS2, CDCA4, RRP7A, BRIX1,
VRK1, MRPL4, MRPS7, GRPEL1, VBP1, GEMIN4, MAPKAPK5, DDIT4, RRP1B, TOMM40, SRRD, FJX1, MRPL42, PREB, NAT10, QTRT1, MTHFD1, TMEM160, CCT5, ZBTB24, PLGRKT, TCL1A, NUP85, POP7, SERPINE1,
MRPS15, CBR1, TNFRSF12A, TK1, METTL1, ANXA7, SNRPA1, MIS18A, RPRD1A, LBHD1, UBIAD1, COA4, DSN1, MSMO1, PSMC3IP, TIMM8A, ACTR3B, MAT2A, UBE2G2, BCCIP, NOAZFP, NTAQ1, TRMT11, NAA10, MCUB,
TIMM8B, FKBP5, FASTKD3, AK2, NME6, PSRC1, RSAD1, ICAM3, F2RL1, POLR3K, ITPA, LRP8, WDR4, LYRM1, RWDD2B, DDA1, HOPX, POLR2I, OIP5, FBL, LOXL1, NOC3L, SLIRP, EXOSC9, PMM2,
IER2, CAAP1, SDHB, PFDN2, USP1, CSTA, TUBA3E, CEP83, MT1E, TLCD3A, VARS1, FERMT1, BICD2, LSM4, UQCRFS1, PDCD10, UPP1, TSC22D3, MRPS16, IARS1, GFOD1, SELENOT, ALDH1B1, CDK4, MAPKAPK3,
PAXIP1, NAMPT, NOL11, SQOR, CDC25A, PUS7L, IMP4, RFC4, EIF4E, TXNDC9, ZBTB35, SEH1L, UCK2, SNRPD2, CIAPIN1, HSPA14, HNRNPAB, DDX56, ANXA3, LRFN4, NAE1, LRRC20, NFKBIA, S100A9, RBFA,
ASB13, CCDC51, MRPS31, LOC124905557, HIGD1A, GADD45GIP1, F3, PPA1, SKIC8, EPHA2, SEPHS1, DUSP6, EIPR1, RFC3, SRSF3, POMK, PPARG, ISG20L2, TMEM120B, ADSL, SPRR1B, UNG, MCUR1, FHIT, TIPARP,
ZNF146, PRPF19, ITGA6, NAV3, BSPRY, SH3D19, DTYMK, ARHGDIA, GTF2A2, EXOSC2, AGMAT, ABCF2, YRDC, AKAP12, PNO1, FAAP100, THOC7, TMEM161A, NIP7, CGREF1, LINC02762, DNPH1, TFB1M, TMEM33, METTL18,
SNU13, AGPAT5, SUV39H1, ZNHIT2, POGLUT1, TMA16, COQ2, TMX1, MRM3, EXOSC8, YARS1, DUT, POLG2, PPP1R14B, PHC2, UMPS, RUVBL2, COL4A1, TBCCD1, PHB1, ISOC2, DUS4L, SPCS3, TIMM13, AP3M2,
PSMA3, ARPC5, RNF126, HTD2, MEMO1, DNA2, TRAPPC4, RNF170, TEAD4, TRA2B, REXO2, DNAAF2, TTI1, MRPS34, HSD17B10, CYREN, TMEM185B, SLC2A6, PEX3, RFTN1, DFFB, SMYD5, DBR1, DBF4, ARHGDIB,
NDUFAF4, LOC128966610, NARS2, RAP1GDS1, SGK1, ITGAE, HMGA2, AK6, DPM2, PDCD5, AVEN, SLC37A4, COMMD10, ALG6, ATAD3A, DAZAP1, ERH, CDC20, DESI2, PRR3, SETMAR, SRSF7, RIDA, GEMIN2, HEMK2,
TAF9, JADE2, CDC37L1, NUP54, MAD2L1, ETV5, HLA-DRB4, TTI2, STMN1, DDX46, ZFP36, SLC25A12, SYPL1, TMEM50B, DARS2, CERS1, ASNS, NDFIP1, POLR1D, FARSA, CLPX, DNMT1, MIURF, ZDHHC6, CCN2,
NOP10, PPP1R8, TMEM267, SMARCA4, IFI30, AASDHPPT, WDR18, ASL, DNM3, PPM1G, SSR3, RBFOX1, MRS2, LEPROTL1, PHLDA2, APEX1, WDR41, GATC, SLC27A5, GMFB, NFX1, GPS1, LSM5, WWC1, CHST11,
AFG3L2, SAE1, OSGEPL1, ACLY, SLC25A16, DHFR, TENM4, RNASEH1, AP1AR, PSMD14, NUDT2, HAT1, NDUFAF3, BNC2, EMP1, JPT1, POLRMT, METTL2A, AEN, PLXDC2, CLOCK, CSTF1, ITGB1BP1, POLR2D, CHL1,
AK4, SLC25A10, CDK5R1, LYRM4, MRPL44, RCL1, URB1, OXSM, NIT2, ZNHIT3, TTPAL, POLA1, NEK4, NUP62, PPP2R2A, SERPINA2, CKLF-CMTM1, GTPBP4, LDLR, SPRR1A, SSBP1, DNAJC9, NUP42, NUP37, SUMF2,
ELP4, CDPF1, TAF1A, SNRPG, PALB2, BRCA1, MXD1, LYPLA1, POLR3G, HNRNPF, HIF1A, SCML2, MTERF3, BCAP29, PNPO, STOML1, PSMB3, DLAT, MDN1, CDC7, PES1, GIN1, GPN3, LBR, POLA2,
THAP4, GMPPB, METTL8, NOL8, ASF1A, SDF2L1, SERPINB2, NCDN, RBL1, TOR3A, NOL7, MT1H, EMG1, HSD17B8, RPP38, LSM2, PTCD2, SUPT16H, PDF, UAP1, GFPT2, UTP20, NDUFS1, SMAD1, PRKX,
FLVCR2, APRT, ARMC8, ATG3, CHAF1B, SNRPF, ARPP19, TIMM17A, CSRP1, FASTKD5, XPO7, DHRS11, ATP5F1D, NTHL1, PLSCR1, ZFP36L2, HSPBP1, EPCIP, CCNA2, AIFM1, CENPU, ATP5PO, POLR2H, PDCD11, ZNF43,
MAP7D1, DDX28, FLAD1, DACT1, VSNL1, LRRC59, DTL, MLC1, KRT6B, FAN1, EMC8, BCL2L1, WASHC4, CSTF3, AIMP1, UGP2, TOMM22, PRPS1L1, MLST8, PTPN1, ZNF22, RNASEH2A, DGKH, TIPRL, CSE1L,
GINS4, ACY1, MAPKAP1, MRPS35, MLEC, NFE2L3, UQCR10, CILP, SCO2, ZBTB16, E2F6, TMEM14B, SPRY2, KLF2, SNRPB, PRDM1, TMEM243, ALG8, ZNF783, BARD1, AP1S1, TRIM14, SMYD2, ATIC, WDHD1,
TFAM, PMVK, PAQR4, COL10A1, FOS, TTC12, RLIG1, PPA2, ARMCX5, MCM4, PPCDC, PRSS2, NUDT1, REX1BD, LRRC40, ABCB8, SLC1A3, KNOP1, RPAP1, TRMU, GARS1, GCA, VMP1, PPIF, FAH,
MCMBP, EHD4, MTCH2, NFKBIB, GMEB1, TUBGCP5, IDH3A, CCDC59, E2F5, VPS37B, TASOR2, CEBPZ, OXSR1, EDEM3, RFC5, TRMT2A, XPNPEP1, HSD17B12, BATF3, ZNF274, DIMT1, SUZ12, SRSF10, RPH3A, IMPA1,
TMEM35B, GADD45B, EIF5, ACTR10, CASP3, CCDC85B, SFRP4, METTL3, CNBP, PSMA4, AGK, PCYT2, TIMM10, MTRR, ERCC6L, COLGALT1, SPDL1, NUDT6, MNAT1, YWHAH, FGFR4, DONSON, SMAGP, CDC42EP1, BDH1,
ADO, ZNF587B, HNRNPD, ACTN1, DHX35, ZMYM1, PIP4K2B, CEP170, LDHA, POLD2, CCNE2, CRCT1, SLC20A2, UBE2M, PSENEN, UCHL3, HEATR1, HEATR3, PCDHB11, PRX, SYNCRIP, NOC4L, RRM2, ATP11B, NDUFB2,
ATP5MF, TRIM27, RPS6KA4, SLC52A2, CDK5RAP1, ABT1, TOMM34, ALDOC, KCTD12, LIAS, ZNF692, TOE1, ICE2, LILRA2, ENO1, NUP205, ITGBL1, THOP1, AFG2B, SLC25A11, CAPN2, COX16, PI3, SUCLG2, MCTS1,
POLR2G, ZMPSTE24, RFWD3, RPL39L, MOGAT2, KATNB1, NANOG, PSMD5, RFC2, FANCE, FKBP1A, LIPT1, LAS1L, SRPK1, SLC16A2, U2AF2, DUSP7, NAA35, SLC43A1, MRM2, SNRPB2, FIP1L1, NOL3, KYAT1, ACTL6A,
UTP3, NUFIP1, FASN, CCT6A, CD9, ACOT7, APTX, CLTB, MCM5, MTX1, ZNF551, ZNF562, GTF2H2C, ADH5, PRCC, OXA1L, IMPDH1, IPO7, TUBA3C, SLC25A2, GATAD2A, EIF3J, PSTPIP2, ASF1B, CORO1A,
PTPN12, MT1G, TMEM123, HSPBAP1, EOLA1, SLC25A15, SFXN1, TXNRD3, TIMCC, E2F1, MAT2B, TMEM43, PPP3CA, MIS12, RPUSD2, MTHFD2, SLC35H1, PSMD11, CEBPG, RBM15B, PUF60, KIFBP
